Organism: Rattus norvegicus
Source: Enrichr library DrugMatrix
Set type: genes differentially expressed in rat or human cells and tissues after a compound
Resource: https://ntp.niehs.nih.gov/drugmatrix/

Up-regulated or higher (295):
Wdfy1, Nr1h3, Taldo1, Rnf185, Hdac6, Mrpl10, Kcna2, Sccpdh, Plekhb2, Nifk, Pck1, Hibadh, Cyb5a, Ahcy, Emc3, Abcb6, Prodh2, Rps17, Pttg1ip, Mpp1, Ivd, Fbxw5, Id4, Cdo1, Ethe1,
C10h5orf15, Rps8, Fmo3, Slc25a45, Clp1, Uso1, Zfyve21, Gstm1, Gsta3, Coa5, Ces1c, Thada, Cldn3, Mesd, Serp1, Me1, Pacsin2, Rpl10, Rida, Rad23b, Eci3, Pmpca, Auh, RGD1564906, Cryab, Id1,
Fkbp5, Canx, Mif, LOC685548, Herpud1, Prodh1, Rbm39, Slc3a1, Cryz, Rdh16, Mrps35, Glul, Hmox1, Slc22a12, Gal, Nqo1, Akr7a3, Fhl1, Tcp11l2, Pbld1, Gpx2, Spsb1, Fth1, Odc1, UGT1A6,
Pnpla2, Acadl, Tmed9, Nr1d2, Rab6a, Sypl1, Slc38a3, Suclg1, Gtf2h5, Mgp, Mgst1, Rfk, Stard10, Ube2b, Cyp2e1, Rtl8a, Ctsd, Csad, Abcc4, Klk1b3, Ugp2, Mrps7, Lyplal1, Ugdh, Agtrap,
Hoga1, Etnk1, Decr1, Sumo3, Litaf, Tmem205, Rraga, Tnfrsf12a, Mgat4b, Gpx3, Bri3, Arfgap3, Upb1, Gamt, Ldhb, Glyatl2, Spp1, Rtcb, Rhoa, Plau, Ppp3r1, Prdx1, Nme4, Txnip, Prxl2b,
Mrps18b, Acaa1b, Ak3, Nedd4l, Gsta2, Txn1, Gldc, Oxa1l, Ephx1, Pcbp1, Adh1c, Bmp4, Jade1, Acp2, LOC120102456, Clic4, Pgrmc1, Rpsa, Mrpl15, Ndufaf8, Stradb, Galm, Ankrd37, Hnrnpa1, Acox1,
Mat2b, Pdk2, Nipsnap1, Tsc22d4, Ptgds, Gspt1, Ak4, Dstn, Rnasek, Hprt1, Mdh1, Cnn3, Plpbp, Cyp1a1, Mtmr2, Terf2ip, Anxa1, Aifm1, Cox19, Msrb1, Gclc, Comt, Ube2j2, Rnf128, Eif5,
Cipc, Mfn1, Echs1, Aldh3a2, Amfr, Ccz1, C1qbp, Ndufs7, Apoe, Arl15, Copg1, Tns1, Inmt, Fah, Rmdn3, Sod2, Cyp26b1, Slc48a1, Sdcbp, Zmat2, Gatm, Bpnt1, Srxn1, Tmed2, Eif3g,
Apoo, Pfdn2, C7h8orf82, Nob1, Kdelr1, Spns1, Id3, Csrp1, Idh3g, Cldn7, Btbd2, Ehhadh, Mrps30, Ltap1, Epcam, Rere, Folr1, Naxd, Gstp1, Pgk1, Sult1c2a, Ppp2ca, Pigr, Snx5, Aldh6a1,
Cd63, Msrb2, Dab2ip, Ctsl, Rarres2, Abhd14a, Hbp1, Slc27a2, Eif3h, Use1, Galnt11, Eif3a, G3bp2, Nop53, Ube2g1, Dmgdh, Anp32a, Prelid1, Lamp2, Zfx, Nit1, S100a16, Cp, Abcb10, Gsr,
Akr1b15, Gclm, Ggh, Dcn, Slc37a4, Grhpr, Tmem252, Eps8, Ppp2cb, Klf9, Thnsl2, Slc3a2, Akr1a1, Slc4a4, Itprid2, Cth, Uqcrc2, Macrod1, Chd1l, Cubn, Psat1, Slc2a2, Ppcs, Lrpap1, Mgll,
Nus1, Sdhb, Tomm22, Slc25a10, Rps3a, Rnf181, Gdi2, Krt7, Nr0b2, Atp5mc2, Cnppd1, Zwint, Mrpl43, Tmbim6, Selenbp1, Dnttip2, Pyroxd2, Ip6k1, Rab29

Down-regulated or lower (305):
Acaa2 Acadm Acsl4 Acsm2 Acta2 Acy1 Adam10 Adora3 Adss2 Agxt2 Aif1 Alas2 Anapc5 Ankmy2 Anxa5 Apcs Aspa Atf3 Atp1b1 Atp5f1a Atp5mc3 Atp5po Atp6v0b Atp6v1c1 Atrnl1
Bckdhb Bkgd Bmal1 Bnip3l Btg2 C1qc C5h1orf210 Calb1 Calm2 Calm3 Calml4 Camk2n1 Cavin3 Cbs Ccn2 Cd74 Cdipt Cfl1 Cggbp1 Chd4 Churc1 Cisd1 Clcnka Cltrn Cog2
Col6a3 Copa Coprs Cops6 Cox5a Cox7b Crtap Csde1 Ctsh Cx3cl1 Cxcl10 Cxcl12 Cxxc5 Cycs Cyp2c11 Dao Dapk1 Dcxr Defb1 Degs1 Dennd5a Dhrs1 Dio1 Dis3l Dnaaf9
Dnajc15 Dnpep Dock8 Dram2 Dus1l Dusp2 Dusp7 Dynll1 Eef2 Ehd1 Eif4g2 Ephx2 Espn Faap24 Fads1 Fahd1 Fahd2a Fbln5 Fcgr3a Fgf9 Flna Fmc1 Fos Fxyd2 Gadd45a
Gc Ghdc Glmp Glod5 Gng13 Gprc5c Grem1 Gstt3 Gucy1b2 H1f0 Hao2 Hbs1l Hexa Hk1 Hmgn3 Hnmt Hnrnpm Hsbp1 Hsd11b2 Hspa4 Hspa5 Hspe1 Htra1 Ibsp Id2
Igfbp5 Igsf11 Immt Irf2bpl Irf7 Itm2c Jup Kank1 Kgd4 Klc1 Klhdc8a Lage3 Lamp1 Lamtor1 Lamtor4 Ldha Ldhal1 Lgals3bp LOC100910973 LOC103690178 LOC302085 Lrp2 Lsp1 Ltn1 Lyz2
Mal2 Manba Map4k3 Marcks Mdh2 Mecom Mgat3 Mpc1 Mpnd Mrfap1 Mrpl41 Mrps25 Mrps5 Msmo1 Mtmr11 Myadm Ndrg1 Ndufa5 Ndufb11 Ndufb5 Nedd8 Nfib Nherf1 Nid2 Ninj1
Nlgn2 Nme2 Nnt Nptxr Nr2f6 Nr3c2 Nrep Nsmaf Nudt4 Nudt7 Oplah Osgin1 Pabir1 Pah Palm2akap2 Papss1 Park7 Pccb Pcolce Pdia3 Pecr Pgam1 Pgp Pi4ka Pkig
Pklr Plac8 Plbd2 Plcg1 Plpp3 Pnrc1 Ppp1r1a Ppp2r5c Prc1 Prdx2 Prkra Prph Psmb3 Psmd2 Psme1 Psph Pth2r Pts Rab11a Rack1 Raly Ran Ranbp1 Rap1gap RGD1561181
Rhoc Rnaset2 Rpl23 Rpl39 Rps11 Rps6 RT1-Da Rufy1 Sae1 Samm50 Scnm1 Scoc Sdhd Selenof Selenop Serbp1 Sert1 Sertad1 Shisa5 Skap2 Slc16a1 Slc17a5 Slc19a1 Slc22a1 Slc22a18
Slc22a2 Slc25a30 Slc45a3 Slc7a12 Slco1a1 Smarce1 Snw1 Sostdc1 Sparc Spp2 Sptbn1 Ssr2 St3gal6 Stmn1 Stt3b Swi5 Tacr1 Tagln2 Tardbp Tbc1d10a Tbca Tceal9 Tff3 Tgoln2 Tln1
Tm9sf2 Tmem134 Tmem183a Tmem223 Tmem256 Tmem50a Tmem80 Tmpo Tob2 Tpm4 Tpt1 Trappc2 Trim35 Tsc22d1 Tspan3 Tubb4b Tubb5 Tyrobp Umod Uqcrh Urod Vapb Vdac2 Vps25 Wbp2
Wfdc2 Ywhah Zeb1 Zfand6 Zfp36

Set: 2-Nitroanisole-740 mg/kg in CMC-Rat-Kidney-3d
